Organism: Homo sapiens
Source: PTMsigDB
Category: sites that change under a drug in P100 assays

Proteins with sites that go up (68):
- HMGN5 (high mobility group nucleosome binding domain 5): T31 up
- CEP131 (centrosomal protein 131): S78 up
- NUMA1 (nuclear mitotic apparatus protein 1): S1225 up
- FAM76B (family with sequence similarity 76 member B): S193 up
- PML (PML nuclear body scaffold): S518 up
- BIN1 (bridging integrator 1): S331 up
- PABIR2 (PABIR family member 2): S50 up
- AJM1 (apical junction component 1 homolog): S109 up
- NOL7 (nucleolar protein 7): S133 up
- RTKN (rhotekin): S106 up
- CHAMP1 (chromosome alignment maintaining phosphoprotein 1): S311 up
- NHSL3 (NHS like 3): S862 up
- MKI67 (marker of proliferation Ki-67): S1636 up
- TRPS1 (transcriptional repressor GATA binding 1): S573 up
- PAK2 (p21 (RAC1) activated kinase 2): S141 up
- EIF3F (eukaryotic translation initiation factor 3 subunit F): S258 up
- SRRM1 (serine and arginine repetitive matrix 1): S450 up
- INPP5F (inositol polyphosphate-5-phosphatase F): S123 up
- PTK2 (protein tyrosine kinase 2): Y576 up
- KLC2 (kinesin light chain 2): S610 up
- MPRIP (myosin phosphatase Rho interacting protein): T542 up
- ATRX (ATRX chromatin remodeler): S316 up
- CEP170 (centrosomal protein 170): S359 up
- NKTR (natural killer cell triggering receptor): S379 up
- KAT7 (lysine acetyltransferase 7): T88 up
- SH3GL1 (SH3 domain containing GRB2 like 1, endophilin A2): S288 up
- NSD1 (nuclear receptor binding SET domain protein 1): S2471 up
- FGD1 (FYVE, RhoGEF and PH domain containing 1): S135 up
- TRIP12 (thyroid hormone receptor interactor 12): S312 up
- SGO1 (shugoshin 1): S468 up
- SEPTIN7 (septin 7): T332 up
- ALS2 (alsin Rho guanine nucleotide exchange factor ALS2): S1335 up
- DCAF1 (DDB1 and CUL4 associated factor 1): S1000 up
- WBP11 (WW domain binding protein 11): S237 up
- ZNF318 (zinc finger protein 318): S1896 up
- TEAD2 (TEA domain transcription factor 2): S260 up
- CTTN (cortactin): T401 up
- RPLP1 (ribosomal protein lateral stalk subunit P1): S104 up
- H1-3 (H1.3 linker histone, cluster member): T147 up
- CWC25 (CWC25 spliceosome associated protein): S218 up
- MSL3 (MSL complex subunit 3): S400 up
- PUM1 (pumilio RNA binding family member 1): S209 up
- RAI1 (retinoic acid induced 1): S1338 up
- FLNA (filamin A): S1533 up
- HERC2 (HECT and RLD domain containing E3 ubiquitin protein ligase 2): S2454 up
- EDC4 (enhancer of mRNA decapping 4): T693 up
- SALL2 (spalt like transcription factor 2): S684 up
- HMGCS1 (3-hydroxy-3-methylglutaryl-CoA synthase 1): S495 up
- PFKFB2 (6-phosphofructo-2-kinase/fructose-2,6-biphosphatase 2): S466 up
- PRP4K (pre-mRNA processing factor kinase PRP4K): Y849 up
- WDR62 (WD repeat domain 62): S1123 up
- NOLC1 (nucleolar and coiled-body phosphoprotein 1): S538 up
- ANAPC1 (anaphase promoting complex subunit 1): S688 up
- NUCLEOLIN (nucleolin multifunctional protein): S67 up
- ACIN1 (apoptotic chromatin condensation inducer 1): S838 up
- PLEC (plectin): S21 up
- ZNF462 (zinc finger protein 462): T1008 up
- ABI1 (abl interactor 1): S323 up
- ZFP36 (ZFP36 zinc finger CCCH-type): S186 up
- CASKIN2 (CASK interacting protein 2): S858 up
- LASP1 (LIM and SH3 protein 1): T68 up
- PPP1R12C (protein phosphatase 1 regulatory subunit 12C): T560 up
- LMNB1 (lamin B1): T20 up
- FLNB (filamin B): S1316 up
- UNC13D (unc-13 homolog D): S150 up
- PGM2L1 (phosphoglucomutase 2 like 1): S175 up
- TBC1D10B (TBC1 domain family member 10B): T148 up
- CTNNB1 (catenin beta 1): S552 up

Proteins with sites that go down (41):
- DNTTIP2 (deoxynucleotidyltransferase terminal interacting protein 2): T61 down
- HNRNPA3 (heterogeneous nuclear ribonucleoprotein A3): S358 down
- CCNL1 (cyclin L1): S374 down
- PPIG (peptidylprolyl isomerase G): T358 down
- RBM8A (RNA binding motif protein 8A): S24 down
- SERBP1 (SERPINE1 mRNA binding protein 1): S330 down
- MCM4 (minichromosome maintenance complex component 4): S131 down
- CANX (calnexin): S583 down
- HSF1 (heat shock transcription factor 1): S363 down
- HELZ (helicase with zinc finger): T1296 down
- PRKCA (protein kinase C alpha): S226 down
- CAP1 (cyclase associated actin cytoskeleton regulatory protein 1): S308 down
- SH2D3A (SH2 domain containing 3A): S147 down
- IWS1 (interacts with SUPT6H, CTD assembly factor 1): S720 down
- BCLAF1 (BCL2 associated transcription factor 1): S648 down
- TTN (titin): S33614 down
- BRIP1 (BRCA1 interacting DNA helicase 1): S206 down
- ARK2N (arkadia (RNF111) N-terminal like PKA signaling regulator 2N): S145 down
- HMGA1 (high mobility group AT-hook 1): T53 down
- SF3B2 (splicing factor 3b subunit 2): S309 down
- DBNL (drebrin like): T291 down
- REXO4 (RNA exonuclease 4): S15 down
- TBC1D30 (TBC1 domain family member 30): S114 down
- TOR1AIP1 (torsin 1A interacting protein 1): S143 down
- HNRNPU (heterogeneous nuclear ribonucleoprotein U): S4 down
- ULK1 (unc-51 like autophagy activating kinase 1): S556 down
- SMG7 (SMG7 nonsense mediated mRNA decay factor): S781 down
- CDK16 (cyclin dependent kinase 16): S153 down
- SSRP1 (structure specific recognition protein 1): Y441 down
- UBR4 (ubiquitin protein ligase E3 component n-recognin 4): S625 down
- NPM1 (nucleophosmin 1): S70 down
- SRRM2 (serine/arginine repetitive matrix 2): S876 down
- IGF2R (insulin like growth factor 2 receptor): S2409 down
- OBI1 (ORC ubiquitin ligase 1): S719 down
- MAP3K2 (mitogen-activated protein kinase kinase kinase 2): S153 down
- RPS6KA3 (ribosomal protein S6 kinase A3): S715 down
- TLE3 (TLE family member 3, transcriptional corepressor): S267 down
- KHSRP (KH-type splicing regulatory protein): S480 down
- ANKRD17 (ankyrin repeat domain 17): S1940 down
- ADD1 (adducin 1): S12 down
- PALLD (palladin, cytoskeletal associated protein): S893 down

Proteins with sites that go both ways (2):
- LARP1 (La ribonucleoprotein 1, translational regulator): S774 up; S548 down
- AHNAK (AHNAK nucleoprotein): T324 up; S5752 down; S5841 down

Signature: CURCUMIN
